GSE168401 2 V 3 HARMINE HUMAN
Homo sapiens, Enrichr library RummaGEO DrugPerturbations 2025

Study: GSE168401
Set type: genes differentially expressed after treatment with a drug or compound
Resource: https://rummageo.com/

Up-regulated or higher (524):
FOXJ3, PPY, FUBP1, RCC1, MMP16, ERV3-1, PITPNC1, TMPPE, MEIOC, GRIN3A, ZNF282, P4HTM, MED22, EMC3, RBX1, SPMIP1, DCTN4, AAAS, RSRC2, VTI1B, AZIN2, POLK, TIMP1, MAP7D2, MAP1S,
PRR12, GTSE1, CCAR2, OGFR, ASRGL1, DDX6, CBLL1, PEX39, ZSCAN25, SH3GLB1, CALM1, BRD8, LSM14A, DGCR8, TCERG1, DUS4L-BCAP29, R3HCC1, HYCC2, FNTA, GCLC, STARD7, DTD1, MTF2, TSFM, SEC13,
MTFP1, SNAPC2, MIDEAS, DDX23, CLPTM1, MEN1, SLC4A5, FBXW5, PRKAB2, TMOD2, TDP1, MCM3AP, CNTF, CPAP, STX16, HLA-E, MFAP4, DNASE1L2, GTF2H4, C3orf52, NELFB, PAXBP1, TAS2R5, AAMDC, PGBD1,
FAM168B, CEP128, ENTPD1, GTF2F1, SMAGP, AVIL, DHRS7, ZUP1, SMARCD1, ARL6IP4, ZNF619, PTP4A2, PITX1, EPX, CEP95, SF3A2, ALAD, GTF3C2, ZNG1A, RTTN, POLDIP3, SLC3A2, PTBP1, CHCHD7, CTRL,
UIMC1, DYNLT2B, XRCC6, DNAL1, RNF227, AOC2, BECN1, TSTD1, MC1R, EIF2B5, SCART1, ZNF197, SERPINB1, PDLIM4, NUCKS1, BAZ1B, CKS2, EDRF1, LTA, MRFAP1, KPNA4, NSUN7, SOCS6, C18orf54, PITRM1,
PAK4, CCAR1, PLIN3, SUGP2, METTL6, RHBDD2, TUBGCP4, AHDC1, CHTOP, GALNT3, CDADC1, RABL2A, TLK2, CXorf38, MKNK2, PIGL, EFCAB12, ARHGAP1, SEC24B, FBXL6, RNF126, METTL16, GID8, RABL2B, LAMTOR2,
GPATCH11, RBBP6, H1-10, GTF3C3, ACER3, ATP6V0A2, KLKB1, PRPF39, PHLPP2, JMJD6, NEFL, CPSF7, TUBGCP3, MEF2B, TUBA1A, NSRP1, NAXD, NEK4, MIDN, ZFP1, ANKK1, KIF7, SAP30L, TMX4, UBE2L3,
BICRA, POLD1, MRPL54, SAFB, ARL9, TRMU, FBXO4, MMP10, CEMP1, REPS1, RIOK2, ENKD1, REEP4, ANAPC5, GFUS, RPL15, DYRK4, SGTA, FBXW7, SSRP1, ABI1, CEACAM19, PARP16, LRRC59, MFAP1,
WDR75, PRR22, EIF2S1, IGBP1, IFNGR1, CAP1, TMEM187, PRRT3, CEP63, HGH1, RAD54L, ZNF664, LILRA6, PEX26, DNAJC6, GNMT, MELK, NUTM1, DCTN5, RHOC, UNC119B, CBX5, PRMT2IP, PLEK2, RIOK3,
AP3S2, CCDC30, PILRA, NAA80, SPATA33, SETD9, THG1L, FAM168A, CORO2B, ARPIN-AP3S2, NT5C, GRIN2C, RRP8, FBXW10B, EFHD2, AASDH, QRICH2, ATF3, MRPS26, CREB5, TRIM28, CMTM1, CDC23, MRPS34, DDX39B,
HEATR5B, TONSL, SMTNL1, BRD7, AAR2, ZNHIT6, PTGR2, ZNF496, ARHGAP21, SDC4, SCRIB, TTC38, C17orf75, KLF12, DDAH2, TRIR, GUCA1B, PARP2, GSDMB, TFAP2E, RBM28, SMARCA5, DFFA, SNAPIN, IQGAP1,
FES, VPS4A, FNBP1L, TRAPPC8, PRICKLE1, SPRED2, BMP6, ATAD1, POFUT1, REEP5, ZBTB39, AMFR, RBM25, PTGES2, BCLAF3, CDO1, USP30, TTC19, RAD52, CD9, PNN, MYH2, POLR1A, NOP2, VRK3,
SLC5A2, TMEM167B, AGER, UBTF, RBMXL1, KIF18B, AK8, DCAF4L1, CATSPERQ, SSNA1, UBXN2B, KCTD3, WRN, TTC5, BEAN1, KCNN4, SLC7A9, SF3B4, NUMB, LEFTY1, RANGAP1, RWDD1, TPPP3, ZDHHC3, NME6,
USP47, RBM14-RBM4, FBXW2, KLC1, CSNK1E, EI24, STIP1, YAF2, LRRC8C, EWSR1, SUV39H1, ATP6V0A1, MAU2, TMEM183A, NR2C1, DYNLL2, PEMT, CSKMT, SRRT, DHX30, OVGP1, DDN, AOC3, WDR46, ZNF696,
AQP2, TP53I13, DNAJA3, DNAJC15, CCDC17, VMO1, EEF1AKMT2, RNASE1, DERL1, DNAH1, WNK4, TTC17, AHCTF1, SAP18, MCU, ACAA1, SNRPA, FBXO36, TMEM240, DDX19B, EZR, AP1M1, TTC4, DNHD1, IER2,
UNC93B1, NRN1L, RSRP1, TMEM140, DNTTIP2, FEM1B, LIN9, ARF6, RBM42, CCND2, FBF1, SMOC2, BRAT1, PRR5-ARHGAP8, BCS1L, HRNR, GADD45GIP1, BCOR, PROSER3, SNRPB, MAP3K7, CA14, CEP120, IMPA1, PRAM1,
HSPA12B, H3Y1, FAN1, HNRNPR, DUOXA1, SLC30A4, DHX29, FYTTD1, FUT5, DTYMK, PRPF3, GPATCH2, WASF2, DBF4B, CAND2, NDUFAF3, MRPL41, TMEM50A, VLDLR, CYP20A1, TUBB, TMEM86B, TRIM51G, CPSF1, DRP2,
NUTF2, BCAP31, HSBP1L1, WRAP53, IFT22, SCO1, VSIG1, DHDDS, RINT1, DHX16, NAA16, TNXB, FBXO10, HAUS3, ANXA2, CYP2J2, RAB14, RASL10A, AP2M1, CENPS-CORT, MED8, VEZF1, CHMP2A, RBM8A, PIGS,
CALML4, C2orf68, ZNF473, NUFIP2, GPAT3, CSGALNACT2, KCTD20, TINF2, RALB, CNOT1, ZNF33A, NDUFS7, NEK3, NCKIPSD, CRABP2, C20orf204, KLHL11, KIF5B, USP46, SLC38A1, PGM1, SLC7A6OS, NBPF14, MMP24OS, TPM3,
ZNF333, SNORC, TMEM81, ARK2N, DUSP12, RAB34, ZSCAN26, SLC1A1, TRIOBP, MYH7B, TBCCD1, CCDC22, RPS19BP1, PRAMEF8, RLF, F11R, UNC119, TMEM134, C15orf40, RTN3, RPS6KA4, KLF6, MRI1, CTR9, CEP295NL,
CTTNBP2NL, SHROOM1, PARL, CHERP, SLC35A1, ZNF75A, ELAC2, GKAP1, CCDC124, SCAF11, ACRBP, RNPS1, ONECUT3, SNRNP70, MYH4, SF1, FAM120AOS, UBFD1, CNIH4, DDRGK1, ZMYM6, PTGR3, RPL9, EIF5

Down-regulated or lower (1016):
DNASE1L1, PLA2G7, DCHS2, GLI3, AK1, MYOF, SCUBE3, TYRO3, ITGB5, DNAJC13, BAG6, NOTUM, ASPHD1, FGD1, YIPF3, GPM6A, CACNA2D1, EML3, TMEM230, SLC6A15, NAA35, CLSTN3, DDX46, ZCWPW1, SNX13,
APPL2, ALPL, EMC1, PKN2, VPS16, NDUFA13, MPV17, FHL2, CASP4, CAPN1, VARS1, MVB12A, WFDC3, USP33, SSU72, NR1D1, WWP2, NDRG4, CHST14, SLC20A2, TBC1D5, NDUFA10, CCDC125, NT5DC2, RAB29,
IL7R, SLC38A7, USP43, AMDHD2, UNC13A, MAP3K13, MOSPD2, CRELD2, CLN3, MRPS15, TMEM143, PHF21B, CDH2, DIRAS1, NOP9, DHX40, INTS3, PBX2, TMEM170B, UBAP2, RALGAPA2, APEH, RNF130, KLK6, SELENON,
AIG1, OST4, TTLL7, TBCD, EDEM1, GMDS, MACROD2, ST3GAL1, PIK3R2, PLCG1, ALOX5, SLC38A10, TMEM62, SOX4, NAP1L4, THBS1, LPIN2, YTHDC2, ARF3, GALNT6, THY1, IGFBP4, PTPRN, IDUA, PPFIBP2,
SLC67A1, SLC26A1, ADGRB2, NNMT, IFIT3, UQCRC2, INPP4A, BMF, CDON, SLAIN2, CCN3, TG, DDX60, PDZD11, CARMIL2, IGF1R, OTOGL, ZBED3, NPTN, PPM1H, PARN, LTN1, ZNF853, IKBKE, AGPAT1,
CTPS1, HNRNPUL2, SSTR2, COBL, CNNM2, PARP4, PALLD, ITGB1, SLC49A4, METTL4, CENPB, GALNT1, EMC10, ATRNL1, DOCK1, PLXND1, PTGFRN, PIGT, KPNB1, TBC1D16, LRP5, LRPAP1, PRKCH, GUCY1A2, NFATC4,
TSPYL4, TIMM13, TENM2, PBXIP1, RAP1GAP, TMEM132E, DONSON, COL5A2, RHOBTB3, TMED10, AP1M2, VDR, NEDD9, LAP3, RRP12, ALDH1L1, AGA, B4GALT5, CALCOCO2, NRXN2, LMO4, KIF1A, LOXL3, EPOP, CGB8,
MBD5, CCNE1, TCF7L2, RBPMS2, SLC41A3, DENND11, IMPA2, SSC4D, CASTOR1, PGM5, LAMA4, ZNF608, ACO2, HACD1, MPC1, CTDSPL, RSPO4, L3MBTL2, SAA2, ATP6AP1, EDN1, CASP1, DNAJB5, TAF11L10, NOTCH3,
CORIN, KCNJ8, B3GNT3, TMEM214, DOCK4, CCZ1B, SLC6A9, CXXC4, TRAF3, PDIA4, ITGA5, ACTN1, PLAT, PDE5A, AGBL5, KRT79, ZBTB40, GAA, SPATA31H1, FUT8, SREBF2, ZMYND11, DGKA, TM7SF3, COL12A1,
ADGRL3, TRA2A, PLOD2, SPATS2, DOP1B, POMGNT1, ERC2, OSTC, CDK5RAP3, SCMH1, F8A1, SEMA5A, TSPAN1, INAVA, ANXA4, ACVR1, F13A1, IGLON5, PCDHA10, WIPI1, STXBP2, RAB3IL1, FYB1, NTAN1, RAMP1,
SHANK2, CERS4, TTPAL, PLBD2, APLP1, TNFRSF10B, HEXA, HMGCR, FHIT, BORCS8, SH2D5, ST6GALNAC3, TRPM2, SUN3, ITGA7, BDH2, WNT7B, THRAP3, NRG3, ADAM9, TLE2, SCN4B, H1-2, MYBBP1A, DCHS1,
ABHD15, AASS, FBXL16, COXFA4L3, ASTN2, PSTPIP2, LRRN1, ODAPH, AHCYL1, JAKMIP2, TNNI3, CYTH3, CHD1L, IGFBP5, NUCB2, CCDC9B, ACCS, LMBR1, SMAD6, UTRN, ERG28, MBTPS1, EXD2, REPS2, ADCY8,
PIGU, GRN, HMCN1, SCN5A, BMP4, PITRM1, NXPE3, AKT2, NME7, FGFR4, NDST1, HYAL3, PCDHGC3, ATP2C1, XPO4, DARS2, PUDP, TIMM10B, CSF1, GAREM2, MMP2, MYDGF, LRP8, FLG, LIMK1,
B4GALNT4, ERAP1, SIMC1, FAHD1, FGGY, NEGR1, IFIT1, FDFT1, SEMA3F, SIK3, CDC14A, PARP3, COMMD9, MUSK, TMX3, CLSTN1, NRCAM, HYOU1, SORT1, BMAL2, PNKD, LOC102724560, GNAQ, SLC44A2, WWC3,
TPM4, GPD1L, MAN1A2, CYB5D2, NUP43, FKBP1A, GOLGA8B, ACOXL, OLFML3, BST2, PAPPA2, CD276, GPR176, CLPTM1L, FAM234A, TFDP1, LPXN, BTN2A2, GIMAP8, ERBB3, MAP4K4, UBE2L6, ANXA3, BACE2, IFITM3,
WWC2, IMMP2L, IL4I1, PNPLA3, PIK3R3, TCEAL2, GNE, FMO4, PCYT2, RUNX2, CMTM4, SLC16A13, SMPDL3B, EMG1, FRYL, CHRNB1, AGTRAP, ABR, CRYBG1, MAPK9, SLIT3, PHC1, TNFAIP3, FNDC3A, TEX29,
SCN8A, GSDMA, TMC8, ANO2, HDAC4, TMEM255A, AFAP1L2, SEC14L1, CDC42BPA, PIGK, DACT1, INPP4B, SLC2A4, CKAP4, C1orf56, ECHS1, NCS1, CFDP1, SHMT2, NOMO2, TTYH1, CANX, IGF2R, OS9, COQ2,
PHKB, SHC2, RAB42, KCNAB2, GLG1, STAT2, WBP1L, DSE, ABCB4, DGLUCY, C1QTNF1, CNTN4, PCOLCE2, TMEM43, TRNP1, IGSF8, SEPTIN3, NFIX, CASP6, ACP6, TMEM229B, CADM1, TIMP2, XYLB, CCDC92B,
LMAN2L, TGM4, PDGFRB, XPOT, PLEKHB1, KCNIP3, PPIC, DOCK11, WNT5A, ADAM28, MGLL, TUBGCP2, ITPR3, MANBA, PRMT1, PMPCA, UTP3, GCLM, TTC39A, TGFA, GRID1, TSPAN4, HDAC9, PLCD3, SMAD1,
ABLIM2, HGSNAT, EGFL7, EXTL2, SLC27A5, TARS1, CALR, CRYBA4, ZBTB42, MSMO1, PCDHA11, ZCCHC14, ATXN10, EFNB3, PPCS, RIN2, LAMA1, FGF1, ARHGAP26, TASOR, NYNRIN, HYAL2, SUMF1, HLA-F, CDC50A,
PTP4A3, OSBPL10, TMEM68, SYNC, OGDH, FGF11, CCDC80, ERBB2, NTF4, TNFSF13, VOPP1, PLXNA4, MOSPD3, LRIG1, DELE1, RASEF, LRRC37A2, SLC37A1, UQCC2, CTSS, VPS41, JPH3, TMPRSS4, SQLE, ANGEL1,
MLC1, LRRC3, TMEM45A, MPND, ADCY7, ADM2, ARHGEF40, CSGALNACT1, NPFFR2, MTCL1, MOGS, MTMR9, SBK1, RHOQ, SOAT1, PBX1, EPHB2, LAPTM5, GPA33, NUP210, CADM3, MTHFD1L, LRP10, SLC6A8, GNA12,
H4C15, LONP1, GLRX3, WDR48, SLC46A3, ANGPTL2, SEC23IP, CSPG4, DNM1, ANKRD44, IFI44L, CHD3, HKDC1, PDLIM2, NTM, ITGAM, KCNK3, AMMECR1, SLC18A2, CILK1, SECISBP2, XPR1, BMP7, PSME4, TMLHE,
COL16A1, GPSM3, SLC8A2, ATP8A1, CHRD, BBS2, TP53BP1, RARA, SEPTIN4, SH3TC2, EXOC4, SPG11, VEGFB, EFEMP2, ORAI2, SH3GLB2, SMYD3, ABL2, MTUS1, UGGT2, NAGK, WRAP73, ITGB4, ABCA2, WWC1,
CCBE1, EPB41, NUAK1, MICOS10, ADTRP, SLC7A2, TRAM2, OPLAH, B4GALNT1, SUCLG2, TP53, PLPP4, THYN1, RPS6KA2, ASS1, PET100, PLEKHH2, RASA4, RSF1, CDH11, COLEC10, MAF, RBFOX1, DHX34, TTYH3,
LEPROT, NFASC, AMIGO2, SHOC1, TMEM106C, PDIA3, ASPH, CST7, IFIH1, PIH1D1, EIF4G1, TAF11L7, FASN, PCDHB5, KRT7, MOV10, CRACD, B3GAT1, FOCAD, AOX1, LPAR5, ITIH5, HAVCR2, ZDHHC16, ATP6V0A4,
SUN1, PCDHB11, SSH1, EGLN2, COL9A2, STIMATE, NANOS3, ACO1, PFKM, NIT2, ANTXR1, DDR1, PLAA, RNF157, PIGV, SDK1, PLXDC1, QTMAN, FSTL3, BBS9, GNPDA1, SLC9A7, GLCE, ROBO1, ANKRD13A,
SAMD4B, PCDH17, STT3A, MOGAT3, SYTL3, FDPS, TCTA, TOM1L2, LGALS3BP, P3H3, TSPAN2, KIRREL1, PTPRN2, VPS26B, KIAA1217, AP3B1, AIFM1, PXDN, PTPRU, LAMP1, MEGF9, PRKG1, CAMK2N1, RAB15, PTPRA,
STAMBP, IRAG1, CTSZ, SDF2, TRAPPC9, ARMCX5, SOX12, SP140, CENPM, TUG1, CGREF1, TRAF7, HSD17B4, GPR173, CHKA, GALE, LTBP1, RHBDF2, KYAT3, SCPEP1, AFF1, ATF6B, MIMS2, TRIP6, FOXK2,
TPP2, ATP10D, OLFM3, TOP1MT, CACNG8, IL23A, PKP4, PPP2R2C, GNS, UBAC1, RPUSD4, ZNF623, CLCN4, DNASE2, MVD, PCOLCE, QPRT, GPR162, GLP2R, CHSY3, ITGAX, OLFM2, HHAT, CMIP, ATAD3A,
ADGRE2, CHID1, FBXO25, NDUFB8, UROS, ACBD4, GNAL, ITGBL1, SNX9, VPS35L, DLGAP3, RNF5, VPS13A, DPAGT1, GAS6, PTPRG, NUP188, INPP5B, HEXD, IGSF3, QSOX1, CREM, RNFT1, B4GALT4, TLN2,
TTC3, FUCA2, BIK, CDHR1, DCTD, CDK5R2, KLK10, ELOVL6, GRK3, NOMO1, PCLO, SLC12A6, GDPD1, NWD1, ADAMTSL2, ABLIM1, GSAP, RELL2, SERPINB7, M6PR, RENBP, ACAP1, SEC14L2, MAT1A, SVIL,
MTA1, PTPRR, PDGFC, SALL2, PPP3CA, UQCC5, ANK3, ITGA1, ENSA, STARD4, P2RX5, STRIP2, EBI3, USP32, VMA12, F2RL2, CD40, IL4R, COL5A1, NREP, TMEM268, PPP1R10, SYT2, FRAS1, STAT6,
L1CAM, MYO7B, DKK3, NFATC2IP, KIAA0319L, CNN3, PTPN3, UBXN4, NMUR2, SLC35E2B, ASAP2, GNPTG, MYORG, RRAGD, TRAPPC6A, PLCB2, CAMK1D, PCDHB6, MTURN, PDXK, PSMD4, PIGM, PHF7, CALD1, DNAAF5,
APOBEC3B, NCSTN, CCNB3, DPYD, SIGLEC15, ARHGEF25, ZFP91, PLPP2, PLAC8, DIPK1B, MANF, SCN2B, RASA3, MAN1C1, KANSL1L, SEL1L3, TENM4, ATRX, GPR45, SH3TC1, NLRC5, TCIM, DDR2, AMER1, DNPH1,
SLC25A24, PALD1, TAGLN, BCL2L2, ACD, RASSF2, KREMEN2, ENO3, EIF2AK1, NBR1, KHDC1L, LAMC3, SYN2, GRAMD1A, SEPHS2, OGFOD3, MRC2, MAN2B1, NCAPG, CLOCK, SLCO2A1, GPC4, ASCC3, GLB1, SLC43A1,
TSTD1, CLTCL1, F2R, TTC32, DISC1, UBE2G2, GSTM4, HSPG2, NDUFAF8, DOCK9, CTSA, SUSD1, ESYT2, CPAMD8, ANKRD9, UAP1L1, CHPF, TRAPPC2L, UNC13D, PIGN, OASL, HNRNPL, ASTN1, LGR6, PRDX2,
PEG3, EXT1, CARS1, COMT, NSMAF, CIMAP3, ENPP2, GALT, HEY1, GSN, STEAP3, LAMC1, SRPX2, GBA1, DPP4, COL8A2, LIMD2, COL11A1, MAGED1, ARHGEF17, ARL4C, XKR4, ST6GALNAC5, CYP27A1, MYCBP2,
SLC30A1, TEKTIP1, ADAMTS6, AIF1L, NCF2, VCL, ECH1, VPS50, MCF2L, TGFB2, TAPBP, TRMT2B, CGN, FRMD6, HSPA5, BCHE, CNIH3, PTPRK, CREB3L1, GMPR2, SOAT2, ST3GAL4, KDSR, RARG, IDI1,
NEO1, RFX8, STYXL1, PIK3AP1, RASGRP3, ASPSCR1, NAGLU, GXYLT2, KCNQ3, DOLK, GALNT15, GPR137, SPTBN2, MED7, LCTL, TOX4, SCARB1, RAB26, SH3D19, CADM4, ITPR2, MPP7, RBM15B, MRM1, PCCA,
SULT1B1, SLC2A6, SCRN1, SLC41A1, PPT1, ASAP3, SUSD5, PTGDS, FSTL4, IL21R, CALU, MRPS10, GDPD5, CERS1, KDM4C, C1D
